# Kidney disorder associated with type 2 diabetes mellitus C1720457 mouse GSE2557 sample 8

Organism: Mus musculus
Source: Enrichr library Disease Perturbations from GEO
Set type: genes differentially expressed in disease samples or models against controls
Resource: http://www.ncbi.nlm.nih.gov/geo/

Up-regulated or higher (318):
1200015M12Rik, 3930401B19Rik, Abhd14b, Abhd4, Acat3, Acly, Acot7, Actb, Actg1, Agt, Akr1b1, Akr1c12, Aldh9a1, Aldoa, Alyref2, Anxa2, Anxa8, Ap1s1, Ap2s1, Aprt, Aqp1, Por, Arhgdia, Arl6ip5, Arln,
Arpc3, Arpc4, Atox1, Atp5f1a, Atp5f1d, Atp5f1e, Atp5mc3, Atp5me, Atp5mf, Atp5mj, Atp5mk, Atp5po, Atp6v0c, Atp6v0e, Blnk, Btg2, Bud31, Ca2, Calm2, Cbr1, Cbr2, Cbr3, Ccn1, Ccnb2, Cd24a,
Cd81, Cd9, Cdc20, Cdca8, Cdh16, Cdk1, Cdkn1a, Cfl1, Cks2, Clic1, Clu, Cndp2, Col18a1, Comt, Cops9, Cox6b1, Cox6c, Cox7a2, Cox8a, Coxfa4, Cryab, Cst3, Cstb, Ctsd, Cyb5r3,
Cyba, D8Ertd738e, Dad1, Dbi, Ddah2, Ddit4, Ddt, Ddx39a, Degs1, Dhcr7, Dnajb1, Dusp1, Dynll1, Dynlt1a, E430024C06RIK, Efhd2, Egr1, Eif4a1, Elof1, Emp3, Eno1b, Ephx1, Erh, Esd, Fabp5,
Fasn, Fis1, Flna, Flot2, Fosl1, Fstl1, Ftl1, Gabarapl1, Gapdh, Gchfr, Gdf15, Gla, Gm10221, Gm12481, Gm16374, GM3601, Gm5526, Gm6788, Gm9790, Gnb2, Gpi1, Gprc5a, Gpx4, Grhpr, Gsn,
Gsta4, Gstm1, Gstm2, Gstm5, Gstp1, Gstt1, H2-T23, H2ac23, H2az1, H2az2, H2bc13, H2bc4, Hbegf, Hdac1, Higd2a, Hmga1b, Hmgcs1, Hspb1, Id1, Ier2, Ier3, Ifi27, Ifi30, Ifitm2, Ifitm3,
Igsf8, Ilk, Insig1, Jpt1, Jun, Kpna2, Krt18, Lamtor4, Laptm4b, Ldha, Lgals1, Lgals3bp, Lgals9, Litaf, LOC100504949, Lsm3, Lxn, Ly6a, Ly6e, Map1lc3b, Mapk3, Marcksl1, Mcl1, Mdh2, Mela,
Mfge8, Micos10, Mien1, Mif, Pfn2, Mrpl18, Mrps21, Mrps6, Mt1, Mt2, Psap, Mxra8, Myadm, Myl6, Ndufa1, Ndufa13, Ndufa3, Ndufb3, Ndufb4c, Ndufb7, Ndufv3, Nedd8, Nfkbia, Nherf1, Nop10,
Nrep, Oas1a, Oasl2, Oaz1, Oaz1-ps, Id3, Ost4, Pcbd1, Pcna, Pcolce, Pdlim4, Pebp1, Pet100, Pfn1, Pgam1, Pgd, Pgk1, Pgp, Phlda1, Phlda3, Pkm, Plat, Plaur, Plin2, Plk1,
Pmvk, Pnp, Pnp2, Polr2f, Polr2l, Pomp, Ppp1ca, Ppp2r1a, Prdx1, Prdx2, Prkaca, Prpsap1, Psma2, Psma5, Psma7, Psmb5, Psmb7, Psmd3, Psmd5, Psme2, Ptgr1, Pttg1, Ramp3, Ran, Rhob,
Rhoc, Rnasek, Romo1, Rpl37a, Rpl38, Rrm2, S100a1, S100a10, S100a11, S100a13, S100a4, S100a6, Sat1, Scd2, Sdf2, Sdhd, Serpine1, Spp1, Sh3bgrl3, Slc48a1, Snrpb, Snx7, Acat2, Ssna1, Sult1c2,
Supt4b, Taldo1, Tapbp, Tax1bp3, Timm13, Tinagl1, Tk1, Tkt, Tm4sf1, Tmem14c, Tmem176b, Tmem37, Tmem51, Tmsb10, Tmsb4x, Tnfrsf12a, Tnfrsf1a, Tomm6, Tpi1, Tpm4, Trappc1, Tsc22d1, Tspo, Tuba1a, Tuba1b,
Tuba4a, Tubb2a, Tubb2b, Tubb5, Tubb6, Twist2, Txn1, Txnip, Ubc, Ube2c, Uqcr10, Uqcr11, Uqcrc1, Uqcrh, Vamp8, Wdr1, Ywhah, Znhit1

Down-regulated or lower (282):
1110038B12Rik, 2410006H16Rik, Abcc4, Acox2, Adh5, ADSS, Ahcyl1, Aimp1, Ajuba, Akip1, Aldh18a1, Aldh1l2, Alg12, Amfr, Anapc13, Angptl6, Anxa3, Apmap, App, Arfip1, Atg3, Atp2a2, Atp6ap2, Avpi1, AW549877,
BC094435, Bex1, C1qbp, Calr, Calu, Canx, Cav1, Cct2, Ccz1, Cdk2ap2, Cdk5rap3, Cdsn, Cers2, Cfdp1, Cggbp1, Chac1, Chchd10, Clptm1l, Cnppd1, Cnpy2, Cox18, Creld2, Crlf2, Csde1, Ctps1,
Cyb5r1, Ddit3, Ddost, Ddr2, Derl2, Dhx40, Dnajb11, Dnajb9, Dnajc10, Dnajc3, Dnajc8, Edem1, Eef1a1, Eef1b2, Eef1e1, Eif2s2, Eif3a, Eif3c, Eif3e, Eif3g, Eif4a2, Eif5, Emc4, Eprn, Eprs1,
Erlin1, Fkbp2, Gars1, Gas5, Ghitm, Gm10268, Gm10269, Gm10335, Gm10709, Gm11847, Gm13363, Gm4076, Gm8225, Gorasp2, Got1, Grb10, Gsto1, H1f0, Hax1, Hdlbp, Herpud1, Hint2, Hnrnpa3, Hsp90b1, Hspa5,
Hspd1, Htra2, Hyou1, Iars1, Impdh2, Ipo4, Isyna1, Ivns1abp, Klf15, Krtcap2, Lcn2, Lgals3, LOC100044627, LOC100048552, LOC100503055, LOC630855, Lonp1, Magt1, Manf, Mcfd2, Mettl9, Mrfap1, Mrpl2, Mrpl24, Mrps18b,
Mthfd2, Nars1, Nckap1, Ndufs2, Neat1, Nfu1, Ngdn, Niban1, Nme2, Npm1, Npm3-ps1, Nucb1, Nucb2, Nucleolin, Nupr1, Oat, Ormdl2, Osbp, Osbpl2, Ostc, P4ha2, P4hb, Pabpc1, Pabpc4, Pam16,
Papss1, Parl, Pdcd2, Pdha1, Pdia3, Pdia4, Pdia6, Pgap2, Phf10, Pla2g12a, Polr2i, Ppib, Ppic, Ppp1r15a, Prkci, Prxl2c, Psph, Lars1, Ptrh1, Rabggtb, Rchy1, Reep6, Rhbdd1, Rnaset2b, Rpia,
Rpl10, Rpl10a, Rpl12, Rpl13, Rpl14, Rpl14-ps1, Rpl17, Rpl17-ps10, Rpl17-ps9, Rpl18, Rpl19, Rpl22l1, Rpl23, Rpl28, Rpl3, Rpl34, Rpl35a, Rpl36al, Rpl4, Rpl5, Rpl6, Rpl7, Rpl8, Rplp0, Rpn1,
Rpn2, Rps17, Rps18-ps6, Rps2, Rps23, Rps3a1, Rps5, Rps6-ps4, Rps7, Rps8, Rtraf, Saraf, Scpep1, Sdf2l1, Sec23b, Sec24d, Sec61a1, Sec61g, Sel1l, Selenok, Selenos, Selenow, Serinc1, Serp1, Set,
Sft2d2, Slc35b1, Slc39a7, Slc3a2, Smim14, Snhg1, Snhg12, Snhg5, Snhg6, Snhg8, Snrnp27, Spcs2, Spcs3, Sqstm1, Srm, Srp54a, Srp72, Ssr2, Ssr3, Steap1, Stt3a, Stt3b, Surf4, Syvn1, Tbcb,
Tbrg1, Tcea1, Tceal9, Tcp1, Tmed2, Tmed9, Tmem126a, Tram1, Trib3, Txndc5, Ubb-ps, Ube2e1, Ufd1, Uso1, Usp39, Vkorc1, Vmp1, Wars1, Washc5, Wdr74, Wls, Wwtr1, Xbp1, Xpot, Ybx3,
Yif1a, Yif1b, Ypel5, Zbtb18, Zfas1, Zkscan17, Zzz3

Study: GSE2557
